K562 DISULFIRAM 1ΜM 24H
Homo sapiens, Enrichr library Sciplex Drug Perturbation Signatures 2025

Set type: genes differentially expressed after treatment with a drug or compound
Resource: https://jaspar.elixir.no/

Up-regulated or higher (498):
ABHD2, ABO, ACSM3, ACTR2, ADD1, ADSS2, AFDN, AHCYL1, AHI1, AIDA, AK1, AKAP1, AKAP9, ALDH1A2, AMMECR1, ANAPC5, ANK1, ANKHD1-EIF4EBP3, ANO10, AP1S2, APPBP2, ARB2A, ARHGAP21, ARHGDIA, ARPC4-TTLL3,
ARRB1, ASXL1, ASXL2, ATG4B, ATP11B, ATP5F1B, ATP6V1E1, ATXN10, BACH2, BMAL2, BMS1, BPTF, BRCA1, BRIP1, BTNL9, BTRC, CALN1, CALR, CAPZA1, CAPZB, CASP8AP2, CASS4, CCDC18, CCDC88A, CCDC91,
CCNT1, CCT2, CCT4, CD58, CDC14A, CDC25C, CDC37, CDK13, CDK17, CDKL1, CEBPZ, CELF1, CEP85, CFLAR, CHD4, CHD6, CHEK1, CHORDC1, CLCN4, CLCN7, CLNS1A, CLSPN, CNKSR3, CNOT10, CNOT4,
CNST, COMMD1, COP1, COPA, COPB1, CORO1C, CPED1, CPQ, CPSF6, CR1L, CREBBP, CTSB, CWF19L2, CYRIB, CYSTM1, DAPK1, DARS1, DCAF7, DDX10, DDX55, DDX56, DEK, DHCR7, DHRS3, DHX34,
DIAPH3, DIRAS3, DLG5, DLGAP4, DNAH14, DNAJB14, DNAJB6, DNAJC11, DNPEP, DROSHA, DST, DYM, DYNLT1, ECE1, EDC3, EEF1A1, EFL1, EGFL7, EID1, EIF2B3, EIF2S2, EIF3H, ELF2, EMP3, ENO1,
ENPP3, EPB41, EPHB6, EPS15L1, ERCC6L2, ERICH1, ETNK1, EVI5, EXOC1, EXPH5, EZH2, FAM184A, FAM193A, FAM193B, FAM222B, FASTKD4, FAXDC2, FCHSD2, FDPS, FGF13, FLOT2, FNBP4, FOXK1, FOXRED1, FRMD8,
FUCA2, GATA1, GATA2, GATAD2A, GBE1, GCN1, GDE1, GFOD1, GLG1, GLYR1, GMPR, GNL3, GPHRA, GTPBP10, H2AC6, H2BC11, H2BC8, H3-3B, H3C4, H4C8, HBG1, HBG2, HCFC1, HEATR5B, HEPH,
HERC1, HEXB, HM13, HSP90AA1, HSP90AB1, IARS1, IKBIP, IL1RAPL1, ILRUN, INO80D, INSIG1, INTS4, IP6K2, IPO8, IQGAP2, ITPR1, KATNIP, KCNQ5, KDM4C, KDM5B, KEL, KIF13A, KIF18A, KIF1B, KIF4A,
KLHL18, KLHL22, KPNA6, KPNB1, KRT8, KTN1, L2HGDH, LARS1, LCORL, LDLR, LIMA1, LIMS1, LMAN1, LMBR1, LMNA, LRIF1, LRP10, LRPPRC, LYPLA1, MACO1, MACROH2A1, MAML2, MAP1B, MAP2K1, MAP3K5,
MAPK1, MAPK14, MARCHF3, MARCHF6, MARCHF7, MARK3, MARK4, MAVS, MBNL1, MBOAT7, MCM4, MCM8, MECP2, MECR, METAP2, MFGE8, MFSD12, MINDY2, MLLT10, MRTO4, MT2A, MTHFR, MTR, MYADM, MYLIP,
NAA15, NAA25, NAV1, NBAS, NCAPD2, NCOA1, NCOR1, NCR3LG1, NEDD4L, NF1, NLRP1, NOL10, NPAT, NPL, NPLOC4, NSD2, NUBPL, NUDT3, NUDT4, NUDT5, NUP160, NUP210, NUP214, ORAI2, ORC3,
ORC5, PARP1, PARVB, PCDH9, PCMT1, PCSK6, PDCD2, PDE4A, PDE4DIP, PDPK1, PDPR, PDSS2, PEX14, PFKFB4, PGPEP1, PHACTR2, PHACTR4, PHB2, PHKA2, PHTF2, PIBF1, PIEZO1, PIK3CA, PIK3CB, PIP5K1A,
PITRM1, PKD1, PKIB, PLCL1, PLIN3, PMM2, PNPT1, POLE, POTEF, PPARD, PPIL2, PPIL4, PPM1H, PPP1R10, PPP1R12B, PPP2CB, PPP2R5C, PPP3CB, PRAME, PRDX1, PRDX5, PRIM1, PRKAR2A, PRKCA, PRKCB,
PRPF8, PSTK, PTEN, PTPN1, PTPN23, PTPN7, PUS7, PYCR2, PYGL, QRICH1, RAB3GAP2, RABGAP1L, RABL6, RAI14, RAPGEF1, RARS2, RB1CC1, RBM28, RFWD3, RHBDD3, RICTOR, RIOK3, RMDN3, RNF138, RNF168,
RNF38, RORA, RPAP2, RPL11, RPL12, RPL3, RPLP1, RPRD2, RPS23, RPS5, RPS6KA3, RSF1, RSRP1, RSU1, S100PBP, SBNO1, SCN9A, SDCCAG8, SEC24D, SEC62, SEC63, SERINC5, SERP1, SERPINA2, SERPINB6,
SETD5, SH2B3, SH3BGRL3, SH3GL1, SIMC1, SKI, SLC11A2, SLC25A25, SLC25A37, SLC30A9, SLC33A1, SLC36A1, SLC39A9, SLC7A11, SLCO2B1, SMAP2, SMC6, SMG5, SMURF1, SNAP29, SND1, SNRPA, SORCS1, SORT1, SPG7,
SQLE, SQSTM1, SRFBP1, SRGAP2C, SSR1, SSR2, ST3GAL2, ST6GAL1, STAM2, STAT3, STAT5B, STK40, STOM, STON2, STUB1, SURF4, SYNCRIP, TAMM41, TBC1D5, TBK1, TBL1XR1, TCAF1, TENM1, TESK2, TGFB1,
TLN1, TMC6, TMCO1, TMEM108, TMEM116, TMEM117, TMEM161B, TMEM165, TMEM267, TMEM41A, TMEM69, TNFAIP8, TNFRSF1B, TNIK, TNKS, TNRC6A, TRAP1, TRIM14, TRIM24, TRIM44, TSC22D2, TSPAN5, TTC7B, TTK, TUFM,
TUT4, TXN2, TYW1B, U2SURP, UBAP2, UBC, UBE2B, UBE2D3, UBN2, UHMK1, ULK4, UNK, UQCRB, USP14, USP32, UTP4, VCP, VEPH1, VHL, VIM, VPS13B, VPS50, WARS1, WDFY3, WDR37,
WDR59, WDR62, WRN, WSB1, WT1, XKR3, XPO7, XPR1, XRRA1, YWHAE, ZBTB38, ZC3H13, ZC3HAV1, ZCCHC7, ZFAND3, ZMIZ1, ZMYND8, ZNF146, ZNF160, ZNF195, ZNF3, ZNF429, ZNF736

Down-regulated or lower (498):
CRKL, PCNX4, KAT6B, CRLF3, CCNI, PARPBP, BICD1, STAG2, ABHD18, ST3GAL1, RELN, EXOC6, DCAF10, MVD, RPL27A, TMEM181, CNTNAP2, MYCBP2, TRPS1, UBR1, CLTC, ACER3, MFHAS1, SLC30A6, GFPT1,
DYNLL1, TNPO2, SLC20A2, BCKDHB, UBR5, DDX17, BRWD1, WBP1L, SLC38A9, CEP57, SEPTIN6, ZNF367, IARS2, CD151, ST3GAL3, NFATC3, RAB28, ELOVL6, CTBP2, RBM15, RPL8, TASOR, DNAJC7, PRELID2, LCOR,
MRPL37, DHCR24, ACSL4, MAP4, ARID2, SEMA3A, TNRC6B, TRIM37, SMYD3, SLC25A21, RHAG, RPL28, MAN1A1, FARS2, AGPAT5, NCOR2, LNPK, HSPB1, FAM171A1, STIP1, ASH1L, PUM3, TUBB, POU2F1, ITGB1,
ZNF609, XPO1, RSBN1L, NDUFAF2, ETF1, ATP2A3, EPC2, KIAA0319L, PTDSS1, BMP2K, RNASE3, PPP6R3, ALDH18A1, RACK1, VWDE, FHIT, ATXN7L1, TTLL10, TRMT2B, NUDCD1, SREBF2, PDIA4, PARK7, GART, HLCS,
KMT2A, NEDD1, DSCAM, SUSD1, UBE2L3, MIA3, TAOK1, USP8, ZC3H7B, GGA2, CENPE, KCNMB3, NPC1, SERBP1, VEZT, UBE2E1, ITCH, BTBD1, TPX2, RPS2, TMEM131L, PELI1, SCAMP3, TAF1, GNAQ,
NFE2L2, UBA2, OSBP, PRMT3, DIP2A, DGCR2, CSNK2A2, PTMA, SNRPD2, MUSK, ANP32B, ADGRB3, TFPI, P4HA1, MDN1, SATB2, PTBP2, STXBP5, MYL12A, NASP, TOMM70, NGLY1, NFIA, STK11, VKORC1L1,
XRCC5, TFRC, STARD8, WASF2, MKLN1, ZNF618, UCHL5, GYS1, KLHDC10, BCAS3, RFX3, CUX1, POFUT3, MACROD1, SEH1L, WWOX, CDK5RAP2, ANKS1A, TRAPPC8, HOMER2, CUTA, FBXL17, PPP2R2A, DCAF6, KDM5A,
DNMT1, USP6NL, FBXL18, TMEM131, ZNF785, FRS2, TTC17, USP24, SLC1A5, TPCN1, BZW2, GARRE1, WWC2, ADGRV1, EVL, PTPN4, HBA2, VPS51, GLMN, KHDC1, REEP3, ADIPOR2, SLC19A1, ITGB5, IGF2BP3,
DCTN4, CEP85L, CRK, FLNB, KDM3B, NSD1, NT5DC1, ARHGAP24, MAP2K4, RPLP2, NUP205, ACOT7, PTP4A2, BLVRB, AKAP11, KAZN, HERC4, MPZL1, EPC1, WTAP, PLOD1, SLTM, E2F3, SNX5, SCAPER,
UBXN7, TIMP1, HDAC8, ZNF106, NOP58, RIPOR3, KCNK1, SF3A3, KCMF1, ANKRD13A, UBE2Z, MARF1, TCF12, ELOF1, MON2, GPBP1L1, BCAT1, OLA1, CAPRIN1, AGAP1, ATF7IP2, ATP1B3, LATS1, KMT2C, RPS29,
HDAC1, DNAJC2, RCC1L, TANC2, SCAI, TTC1, MAP3K20, EIF4B, YARS1, SAFB, R3HDM2, AIG1, RHOT1, LRP12, PTPN2, HMMR, PRR16, PCCA, ADNP, EIF2AK1, GSE1, SNX14, ALDH1A1, CCAR1, TASP1,
PRRC2C, MRTFA, HIPK2, RPSA, PRRC2A, IREB2, RPN2, PIGU, PPA2, NUCB1, EXT1, ABL1, KDELR1, DOCK9, TIAM2, MAPKAP1, GPHN, SUCLG2, CTNNB1, KIF14, WDR27, LBR, GABPB1, NR3C1, UBP1,
NDC1, DDX46, PLCD1, RNF24, USP15, SART1, PUM1, SLC38A1, CTCF, CEP170, HUWE1, SMARCA2, CENPP, HECTD4, ABCB8, SUMF2, NDUFS1, ADAM17, FAM168B, DNAJC5, PRKAA1, GAN, PPP1R12A, ELP4, NCOA6,
FUT8, CD59, SLC5A3, NIPAL3, SLC38A2, WDR4, MAP4K4, SPTLC2, RBBP4, CHCHD3, DSTYK, GATAD2B, GAPVD1, CDC50A, QKI, CCNL2, ZNF207, ELAPOR2, TNKS2, NOL4L, CLSTN1, CDC27, CCDC14, CRADD, RNF216,
TENT2, ACSL3, FANCI, TTC3, CBX5, ZCCHC8, CLIP1, COPS2, BNIP3L, SUMF1, GLUL, CERS6, GSTP1, LSM14A, PRPF40A, LRRFIP1, MYO16, LRBA, UBR2, ZNF627, ARID1B, DCTN2, UBE2K, SUMO2, SSBP1,
MRPL16, PSMD14, SAR1A, SLC9A1, P2RX1, ZFPM2, APLP2, RHOA, CYTH3, MGAT5, DNA2, TNPO1, ZNF148, RAB7A, PSMD11, PIP4K2A, SLC2A3, MKI67, ADAMTS3, BAZ2B, ZEB2, DTNBP1, UGP2, WDR3, TMEM123,
NIBAN1, ZRANB2, NCOA2, UBE4B, GALNT15, HP1BP3, FAM168A, SLC22A23, LIN54, DNM2, IMMP2L, KLC1, ESYT1, AGFG1, SUPT3H, WAC, NFXL1, HNRNPR, ATG14, SDF4, AKIRIN1, ACIN1, SEC31A, WNK1, HSPD1,
CEP128, IGF2BP2, TNRC18, RPL7A, JMJD1C, OSBPL8, HSP90B1, USP37, SIPA1L3, ST8SIA6, CAB39, SLC12A2, RERE, RAB11FIP1, EPN2, TAB2, LNPEP, LDAH, RLF, B4GALT5, TAGLN2, FASTKD1, PPP6R2, PDE4D, PTH2R,
KIAA1328, INTS9, CCT3, AHCYL2, CDK12, CFH, REV3L, POLK, AMOTL1, FAF1, ATP6AP1, SCAF11, RPL23A, ARL15, PLEKHM2, JARID2, BSG, SCAF8, HNRNPA3, VWA8, RSRC1, PPP1CA, NDFIP1, NVL, ARFGEF2,
SNRNP70, SCAF4, VCL, IQGAP1, TRAPPC10, CMSS1, TMEM63B, YWHAQ, PI4KB, LMAN2, CHD1, CNOT1, ATP2B1, ERP44, GALNT2, OTUD4, LMAN2L, DCP2, MRPS18B, RAB10, NMU, DDIT4, PROC
